# Identification Target Taz Prostate GSE93748 1

Organism: Homo sapiens
Source: Enrichr library RNAseq Automatic GEO Signatures Human
Set type: genes differentially expressed between conditions of a GEO RNA-seq study

Up-regulated or higher (250):
AC013264.1, AC090094.1, AC127070.1, ACSL4, ADAM12, ADGRF4, ADGRV1, AKT3, ALG10B, AMIGO2, ANK1, ANK2, ANKRD52, AREG, ARHGAP32, ARHGAP42, ATM, ATP10D, ATP11B, ATP2B4, ATP9A, BLTP1, BMAL1, BMPR2, BOC,
BTC, CACNG4, CALD1, CAMK1D, CBX5, CD46, CDC50B, CDH3, CDS1, CELSR1, CEMIP, CHD5, CHMP3, CLDN1, CLDN7, CNN2, CNTN1, CNTNAP3, CNTNAP3B, COL12A1, COL1A1, CPD, CPNE4, CREB3L2, CREB5,
CXCL5, CXCL8, CYP24A1, DAB2IP, DAP, DGKH, DMXL1, DMXL2, DSC2, DUSP16, DUSP4, ECE1, EDIL3, EFNB2, EHBP1, EIF4EBP2, ELFN2, ESYT3, EXPH5, F13A1, F2R, FAABTP, FBLIM1, FBXL16, FHIP1A,
FLG, FLG2, FN1, FNBP1L, FRAS1, FRYL, GALNT10, GALNT3, GLIPR1, GPR180, GPR87, GSN, H1-2, H2AC18, H2BC11, H2BC4, HECW2, HIVEP1, HMBOX1, HOMER2, HRNR, HYCC1, IGF2R, IGSF10, IGSF3,
IL1RAP, ITGA1, ITGA2, ITGAV, ITGB1, ITPR2, JCAD, KATNAL1, KBTBD11-OT1, KCNH1, KCNQ3, KIAA1549L, KLF7, L1CAM, LCOR, LIMCH1, LIMS2, LIPG, LNPEP, LONRF2, LPP, LRBA, LRP1, LRRC37A4P, LSS,
LTBP1, LYST, MAL2, MAMLD1, MAP1B, MAP2, MAP3K9, MAP7, MAPRE3, MAST4, MCC, MCTP2, MFSD6, MICAL2, MPP7, MSRB3, MYBL1, MYL12A, MYL9, MYO1D, MYO5A, MYO5B, NAV1, NBEAL1, NCOA2,
NCR3LG1, NEBL, NECTIN1, NHLRC2, NIPAL2, NOG, NOTCH2, NPR3, NRG1, OVOL2, PAM, PAPPA, PARM1, PCDHA9, PCLO, PCSK7, PDLIM5, PEAK1, PER3, PGAP1, PLPP4, PON2, PRUNE2, PSD3, PSKH1,
PTAR1, PTPRK, RAB27B, RAI14, RAPH1, RBMS3, RHOBTB3, RNF43, ROCK1P1, RP11-176H8.1, RP11-529K1.3, RSPO3, RSU1, RTEL1, RUNX2, SAMD4A, SCARB2, SCN9A, SDC3, SDK1, SEL1L3, SETD7, SH3RF2, SLAMF7, SLC25A23,
SLC26A2, SLC39A8, SLC4A4, SLC9A7, SLCO2A1, SMN1, SORL1, SORT1, SOX4, SPINT1, SPOCD1, SPRY3, SPTB, ST14, STEAP2, STK32A, SUSD4, SYNE2, SYT1, SYTL2, TAGLN, TFPI2, TGFA, TGFBI, THBS1,
THSD4, TMED4, TMEM41B, TMOD2, TNC, TNFRSF21, TPM1, TPM4, TSPAN18, TUBA1A, TULP4, URGCP-MRPS24, VCL, VPS13A, VPS13B, VPS13C, ZBED6, ZBTB10, ZBTB20, ZNF185, ZNF260, ZNF347, ZNF511-PRAP1, ZNF528, ZNF678

Down-regulated or lower (250):
ESF1, ARHGAP23, CEBPB, ISG20, PIM3, RNASET2, PNPLA2, PDZK1IP1, VTN, RPL9, C8orf58, TNNC1, CCL5, SPRY1, MCRIP2, KRT18, HK2, CEACAM1, RPLP0, AMHR2, METTL26, GKN2, CAVIN2, AC000095.9, ATAD3C,
IFIT1, SNHG32, SLC22A31, NHERF1, GADD45A, ALPG, NARF, ISYNA1, OASL, FBXW10, EXOC3L4, RAPGEFL1, TRIM16L, TRAM1, VGF, AP003419.11, ADAMTSL4, CFAP410, PLCB4, RCC2, SH3TC1, SEPTIN14, RPL12P37, RIN1, APOBEC3D,
ST6GALNAC6, GALE, RPL9P8, BNIP3, IRF7, IGFBP6, RPL13AP20, NOP53, SLC5A2, SYCE1, SLC34A3, PLAAT4, TRAP1, BAG1, IMPDH2, IFITM2, RPS9, AC138969.4, P2RY11, RAB5IF, STX1B, KRT8, EEF1AKMT1, MRPL23, ITGB7,
WNK4, SNCG, WWTR1, AL513122.2, RPL12, WWC1, HMOX1, CASP7, BATF2, RPS5, SLC2A4, MRPS18B, BRDT, GPRC5C, ETHE1, RHOV, ANKRD2, PROSER2, RPL8, VASN, TMIE, ADI1, RPL18, DOK3, NOSIP,
RP11-298I3.5, IL1RN, SHMT2, TERT, HSD17B8, BIN1, RP11-231C14.4, RTEL1-TNFRSF6B, HCFC1R1, RSAD1, DRAP1, RITA1, IFI44, CTRB2, GKAP1, AK1, PUS1, ANKZF1, IFITM3, DHX58, RCOR2, ITGAX, WFIKKN1, GPRC5B, PNRC1,
RP11-631M6.2, KCNK5, RPLP2, SMN2, AC002398.9, SAPCD2, KCNAB2, HDDC3, ALDOA, POLRMT, IFITM1, TSPAN6, TNFRSF1B, LRRC61, SLCO4A1, MFNG, PRDX4, SREBF1, ZNF446, NFKBIE, MTA2, SSB, RP11-162P23.2, PDGFB, MMP17,
TEX264, RPS2, RPS2P5, PABPC4, ADSS1, PTPRH, C11orf86, HEXIM1, TXNIP, AARSD1, CES3, CD82, MYH16, NDRG1, CYSRT1, IFIT2, ZDHHC11, EXOSC5, CTD-2545G14.7, RPS12, RP11-15J10.1, UPK3B, GAL, ANKRD20A8P, SMOX,
HMGA1, AC007192.4, RPL18A, SEMA4A, PFKFB4, HSD17B1P1, PDE2A, ASPNAT, GRB7, IL9RP3, DNAJC2, SULT1A3, PHB2, C20orf204, RPS19, STING1, FLOT1, STK11, RNF224, NME1-NME2, MTFP1, FHAD1, CEL, S100A3, SOCS3,
GRIN2C, SELPLG, LTB, IFIT3, VXN, MOK, SERPINF2, C3, SHOC1, PLIN2, MESP1, CST6, GPSM3, MTND1P23, C19orf38, CDH15, DDIT4, VSIR, DHRS3, RPS18, C1QTNF3-AMACR, AKR1C1, IRAK2, RPL13, VPS9D1,
CCDC85C, REEP6, PPAN-P2RY11, BCKDHA, RNF208, ITGB2, AC004057.1, STOML2, FADS3, SYT12, ADORA2A, ATAD3B, RRAD, AMIGO3, NME1, CPNE7, AJM1, DAMA-236L13.20, MROH6, EBNA1BP2, CH17-431G21.1, SQSTM1, CFD, RPS8, SSBP4

Study: GSE93748
